Fibroblast Mefs Viral Mimics GSE111938 1
Mus musculus, Enrichr library RNAseq Automatic GEO Signatures Mouse

Study: GSE111938
Set type: genes differentially expressed between conditions of a GEO RNA-seq study

Up-regulated or higher (250):
Selenow, Ifit1, AC149090.1, Nub1, Ifi203, Trim26, Znfx1, Trim21, Tiam2, Junb, Irf7, Srsf7, Isg20, Notch1, Tor3a, N4bp1, Aen, Herc6, Kifc5b, Tnfaip3, Zfp36, Snhg16, Cd274, Erdr1x, Irf1,
Tap1, Klf6, Stat1, Inka2, Tgtp1, Csf1, Trim34a, Ccl5, Rnf19b, Helz2, Zfas1, Rassf1, Usp18, Zfp119b, Trim25, Tjap1, H2-T22, Plekhm2, Mov10, Irgm2, H2bc4, Tubgcp6, Adar, Ifi202b, Gbp9,
Ccnl1, Dhx58, Ifit1bl2, Nfkbia, Gem, Clasrp, Oser1, Zc3hav1, Sugp2, Parp10, Parp12, Marcksl1, Apol7a, Ifih1, Kif18b, Ddx60, Clcn7, Shisa5, Lgals8, Igtp, Zfp945, H2-Q10, 2610005L07Rik, Bst2, Cd209c,
Pnpt1, H2-Q4, Zfp7, Samd9l, Mitd1, Or2y7, Rnf213, Nop56, Sfi1, Mafk, Slc3a2, Ifi35, Sirt1, Mlkl, Rnf114, Rsad2, Tor1aip1, Nlrc5, Trim14, Lgals9, Tbx20, Oas1c, Ccl2, Cdt1, Katna1,
Zfp346, Trim56, Cxcl10, Irgm1, Oasl2, Trim11, Rpl3, Ddit4, Tapbp, Mx2, Taf1d, Tgtp2, Gadd45g, Uba7, Ifi47, Ier2, Gadd45b, 6820431F20Rik, Gm21092, Btg2, Ifi211, Sesn2, Nampt, H2ac25, Rigi,
Slc25a25, Gbp3, H2-Q5, Supv3l1, Myd88, Nfrkb, Casp4, Safb2, Trim30a, Ifi204, Oas1a, Nod2, Tnfaip2, Zup1, Tdrd7, Rsrc2, Ppp1r15a, Enc1, Parp9, Ifi44, Ifit3, Rnd1, Ercc5, Pim3, Jun,
Zbp1, Mapk8ip3, Rhob, Gbp7, Stat2, Gbp2, Plk2, Neurl3, Gbp2b, Trafd1, Asap3, Gbp5, Ifit3b, Gbp6, H2-K2, Irf9, Ly6e, Apol9b, Tlr3, Marchf5, Tcirg1, Clk4, Lif, Rtp4, Oas3,
Fbxw17, Cnot4, Zfp746, Cgas, Nfkbie, Pmaip1, Lgals3bp, Ddias, Ube2l6, H2-Q7, Atf3, H2-Q6, Zfp672, Ifit2, Parp14, Apol9a, Mdm2, Irf2, Wrap53, Rbm43, Ccng1, Txnip, Arrdc2, Daxx, Arid5a,
Oasl1, Phlda3, Ikbke, Brd2, Trim34b, Traf2, Cxcl11, Slc2a6, Tor1aip2, Map3k14, Unk, Atp13a1, Parp11, Zscan25, Csrnp1, Cmpk2, Gtse1, H1f2, Cmtr1, Oas1b, Slfn9, H4c9, Egr1, Xaf1, Rnf31,
Repin1, Polr2g, Pml, Trex1, Fnbp4, Slc9a8, Mx1, Hap1, Gm43302, Trim12c, Isg15, Eif2ak2, Selenoo, Rpl12, Tlr2, Ifitm3, Ogfr, Zfp707, Timeless, Tiparp, Csrnp2, Dtx3l, Cdkn1a, Rad9a, Iigp1

Down-regulated or lower (250):
Acly Actb Actg1 Adam10 Adam9 Aff4 Ago2 Ahnak Akap12 Alg10 Amot Anln Anp32e Anxa1 Anxa2 Anxa5 Aplp2 Arhgap19 Arhgdia Aspm Atad2 Atl3 Atp13a3 Atp2a2 Atp2b1
Atp5mc3 Atrx B230219D22Rik Bmpr2 Bpnt2 Bptf Calm2 Calm3 Calr Calu Cav1 Cavin1 Cbx3 Cbx5 Ccn4 Ccnb1 Ccnf Cd24a Cd9 Cdc42bpa Cdc50a Cdk1 Cdon Cenpe Cenpf
Cfl1 Ckap5 Clstn1 Cltc Cmtm4 Cnot6 Col1a1 Col4a1 Col5a2 Col6a1 Cpsf6 Ctnnb1 Ctsl Cxcl12 Dag1 Dazap2 Ddx3x Ddx6 Dek Dhcr24 Dnajc3 Dst Dynlt1b Ect2 Eea1
Eef1a1 Eif4a1 Elovl6 Emp1 Erbin F2r Fam120a Flna Fstl1 Ftl1 G6pdx Gas2l3 Glg1 Gm10123 Gm13394 Gm15459 Gm5641 Gnptab Golgb1 Golim4 Gstm1 Gstp1 H2az1 H3f3a Hipk1
Hmgcs1 Hnrnpa1 Hnrnpa3 Cpd Hsp90aa1 Hsp90ab1 Hsp90b1 Hspa5 Hspa8 Hspd1 Itgav Itgb1 Kif11 Kif20b Kif5b Kmt2d Kpna2rt Kpnb1 Lamc1 Larp4 Larp4b Ldlr Lgals1 Lman1 Lmnb1
Lnpep Lpgat1 Lrp6 Lrrc58 Macf1 Man1a2 Man2a1 Map1a Map1b Mapre1 Marchf6 Mat2a Mdh1 Med14 Mgat3 Mib1 Mki67 Mrpl18 Msn Psap Myh10 Myl6 Myo5a Nedd4 Nid1
Nin Nme2 Nptxr Nucks1 P4hb Pak2 Pank3 Pbrm1 Pclaf Pdia3 Pdia4 Peg10 Pgam1 Phb1 Ppia Prdx1 Prdx2 Prkci Ptgfrn Ptma Purb Pxdn Rad21 Ran Ranbp2
Rbm3 Reep3 Rnf145 Rock2 Rpl10-ps3 Rpl11 Rpl21 Rpl24 Rpl41 Rpl7a Rps25 Rps4x Rtn3 S100a11 S100a4 S100a6 Scd1 Scd2 Sel1l Septin7 Serinc1 Serpinb6a Serpinh1 Setd7 Sh3bgrl
Sh3pxd2a Skp1 Slc25a24 Slc35a3 Slc38a4 Slk Smarca5 Smarcc1 Smc2 Smc3 Sparc Spcs3 Sptbn1 Sqle Ssr1 Ssr3 Suz12 Syncrip Taf1 Taok1 Tardbp Tcp1 Timp2 Tm9sf2 Tm9sf3
Tmed7 Tmx3 Tnks2 Tnpo1 Tnrc6b Top2a Top2b Tpi1 Tpm1 Tpm4 Tpx2 Ttll7 Tuba1a Tuba1b Tuba1c Tubb5 Twf1 Txn1 Usp34 Usp9x Vat1 Vcp Vdac1 Ywhaz Zfp106
